Organism: Homo sapiens
Source: Harmonizome dataset Tahoe Therapeutics Tahoe 100M Perturbation Atlas
Set type: drug perturbation
Association: gene-drug perturbation associations by differential expression of gene following drug perturbation
Measurement: gene expression by RNA-seq

Increased expression (100):
CTNNB1, HSP90B1, HSPA5, HYOU1, SPTBN1, FNDC3B, PCBP2, CTNNA1, POTEF, GFPT1, FTH1, ARHGAP32, MBNL2, MYOF, GARS1, ZFAND3, PDIA4, GOLGA4, PDIA6, LPP, CTNND1, SEL1L, HSP90AB1, GPRC5A, PPP1R15A,
DSPP, KLHL29, CALR, FGFR2, EZR, SETD5, ANKRD11, ZCCHC7, BIRC6, UBE2H, KMT2C, MYH9, PICALM, TIPARP, ESRP1, KDM6A, ARHGEF12, TES, ADAM17, PLEC, B2M, S100A6, ANXA11, TNFRSF10B, PPARG,
SOS1, XPO1, ATP11A, IARS1, DDX6, PACSIN2, DSTN, CMIP, AKAP13, ASAP2, TPM3, SREBF2, PSME4, AREG, SEPTIN9, KRT18, UBR5, OGA, AKAP9, ITGB4, KDM3A, PHC3, CTBP2, ARFGEF2, SEC23B,
COG5, LRRFIP1, ST14, TNKS, PUM2, MGAM2, SMAD3, ARHGAP26, MB21D2, USP9X, HERPUD1, SPAG9, MORF4L2, DSCAM, RPS18, STK24, PPP6R3, ARCN1, DNAJC3, ANXA2, OGT, RBM39, GAN, AFDN, IQGAP1

Decreased expression (100):
NPSR1 GMDS TMSB10 BACE2 CEACAM6 ATP1B1 MAML2 POF1B CEACAM5 EGLN3 PARP14 PHF14 TRPS1 PLSCR1 RUNX1 ARHGAP6 ASPH PCDH7 PATJ RNF213 NDRG1 EFNA5 SLCO1B3-SLCO1B7 CEMIP IL1RAP
MTHFD1L AUTS2 ATF7IP2 SLC6A14 EYA2 EXOC4 NCOA7 SKAP1 HSD17B12 ATRX PTPRR ETV6 ZFP36L2 PGK1 CATSPERB CDK6 MX1 CYP3A5 INTS6 EPSTI1 LMO7 STAT1 MECOM ALCAM MCU
EHBP1 TFRC TMC5 PDE4D PKP4 CCND1 DIAPH2 IFITM1 DGKH ATM TCF12 BZW2 TAS2R14 SCAPER RIGI ONECUT3 IMMP2L THADA RRBP1 POLA1 PARP9 CFAP44 ARID1B SERPINB1 KDM4C
MUC13 MTAP RESF1 SUPT3H TBC1D22A SCFD2 SLC38A2 SP100 AHR PRKCA AEBP2 PIWIL4 TMSB4X EPCAM PRELID2 TSHZ2 PTPN2 ACTG1 EXPH5 PPP3CA HMGB1 ID1 SH3D19 PTPRB CCDC146

Gene list: Dapagliflozin ((2S)-1,2-propanediol, hydrate)_KATO III
Dapagliflozin ((2S)-1,2-propanediol, hydrate) perturbation in KATO III cell line (Tahoe Therapeutics)
